Perturbed factor: NFATC3 (DataSet_01_166)
Species: Homo sapiens
Database: KnockTF
Method: differential expression after knockdown or knockout of a transcription factor or cofactor; direction is not given

Most changed genes, in the source's order (500):
ZNF554, GRAMD2A, SSC5D, KCNA2, CLIP2, KLF7, MYO3B, CTNNA2, MMP12, IFI44L, IFI6, MX1, BEGAIN, CASC2, OAS1, USP18, THAP5, ZNF875, IRF7, GEM, IFIT3, CFAP58, RSAD2, ACKR5, CES1,
LY6E, TNFRSF9, LGALS2, MX2, TEDC2, MT1G, XAF1, LRRC2, BASP1, STING1, SPEN, IFITM4P, DRAP1, RPA4, DHX58, PCLAF, PML, CREM, PLSCR1, CMPK2, SUSD6, SAMD9L, TIMELESS, CDT1, S100A10,
UTS2R, ANXA11, BCL2L12, UBE2T, PRDM8, CLIC5, PRMT7, POLR2E, UNG, COMMD4, PHLDA1, DNAJC9, INHBA, GPR179, TSC22D3, GINS2, CAPNS1, HMBOX1, EGR4, VPS9D1, HMGB1, INSIG1, MRPL17, TUBB6, EVX1,
TGFBI, CDCA8, TNFSF10, TEDC1, H4C2, FOS, GIPC1, ATP6V0B, S1PR4, TMEM141, BHLHE40, TRAIP, UBA7, CENPU, TMUB1, ARMC6, P2RX5, IL10, CLEC6A, GFUS, LAG3, CDC45, COMTD1, CCDC85B, CHKB,
SURF2, PSMG4, GRHPR, EGR1, TK1, SLC39A4, H1-2, AK4, TUBB2A, BCL2A1, SIVA1, CSF2, LMF1, RMDN3, IPPK, KCNQ2, OXA1L, GTF2H5, MCRIP2, NFKB1, NDUFS8, PYGB, BSG, UBE2D4, CD3G,
CYB561A3, QSOX1, IFIT5, MAD2L1, ITGAX, RRM1, STIL, RPAP1, TTLL12, PFKL, HOXA10, CTSB, NVL, CDC34, STX8, GIMAP6, RAB11FIP1, TSEN54, KLC2, PLCB2, YPEL5, LIAS, PLAAT4, SPG21, TRPC6,
CEBPD, MCM2, PSMD3, PARP14, SSNA1, AFG3L1P, PRC1, THAP4, MSTO1, SMARCB1, C1orf174, PRKAG2, SAMD9, VPS25, PHF11, STS, HAUS7, DDX19A, GABARAPL1, GZMA, GADD45G, RAB10, GSDMD, AIFM1, FBXL19,
H3C4, ZSCAN18, BNIP3, ITPA, RGS3, BLVRB, HMGCS1, PPM1K, LMF2, PIK3CG, WSB1, GADD45A, NACC1, DAPK3, STOML1, ASCC3, TOP1MT, GKAP1, SMARCE1, GPKOW, PDCD4, MED24, ZNF248, GBA1, MAGOHB,
KCNK12, SEPTIN1, KRTAP1-3, NHERF1, DOK1, FAM110A, ACTA2, ADPRS, ZNF341, FAM20B, KLHL17, EIF3G, FANCA, PRKCH, ZDHHC16, FERMT3, ICAM3, TNK2, CD70, GALR3, ARPC5L, LKAAEAR1, CENPN, EIF2A, FUS,
TMEM11, CITED4, TREX1, SNX12, MYCBP2, TSPAN5, RNF26, LOC100190986, GDI2, GM2A, TSPYL2, PTPRH, KNSTRN, EPHX2, MSH6, NR3C1, NOC4L, PREP, DGLUCY, RB1, RBIS, PCBP4, VPS29, GOPC, EIF5,
ATAD2, BHLHE23, ERGIC1, HDAC7, COPB1, TOMM40L, UBE2D1, MAP6D1, EXOC7, GRIPAP1, NUS1, ETHE1, LPXN, IARS2, MVB12B, MMP17, MLX, TACC1, CRYBB2P1, CPSF7, GPR180, DYM, TCF3, DTNBP1, CTSO,
H1-4, SAR1B, MRPL16, MRPL23, MAP3K1, EXOSC1, TMEM230, KEAP1, EIF5A, MYO9B, HLA-DPB2, MPPE1, SLC25A32, NUDT3, KLHL18, TAF1A, NAPG, PLP2, RHOC, MAP3K11, USP10, PCBD1, MIR503HG, JMJD8, NCSTN,
RAP1GAP, COPS4, H4C8, RPS6KA1, UBE2M, GTF2E2, UTP18, PRKRA, MTG1, HMG20B, PNPT1, SMARCD3, MTIF2, REPS1, CCDC51, NDOR1, LIPA, PBX4, BANF1, FAM241B, TPRN, NR2F6, KPNA3, MRPS27, PGP,
DAG1, MIPEP, WNT6, PTTG1, BTBD6, TTC1, PRR14, DCXR, TMEM39B, FKBP4, TNIP2, MFSD2A, MRGBP, NAT10, VPS72, TBC1D10B, CD72, CTSH, RBM25, POLR1H, HPCAL1, LRCH4, PKN3, CTDSP1, LRP8,
RAC3, ANKRD9, LOC158435, PPID, HMGB2, WDR77, GTPBP2, SMAP2, SLC35E4, EIF4ENIF1, HAUS8, CCDC97, H4C9, TRAPPC5, DDX51, SGO1, B4GALT5, ZC3H3, FAM120A, MLF2, PDXP, LIG1, NT5C3A, LRP3, HIVEP2,
NARF, SAFB, LMNTD2, GTPBP3, TECR, FASTKD1, PER1, PSD, FAM167A-AS1, TFE3, RABL3, SEPHS2, H4C1, CRYBG1, RPRD1B, SRP72, ZFP62, SP140, DHCR7, CYP51A1, HSPA9, MAN2C1, PRDX2, SEC61G, GNB1L,
RPE, ACP7, SLC2A14, OGA, METTL8, NOBOX, POGZ, TP53INP2, CCDC90B, SNW1, TMEM201, PDIA6, DUSP10, BTBD2, FARS2, NTAN1, PTGES2, PAXX, PDIA3, PDE4B, CYBA, GALK2, TLCD3B, HMHB1, CTTNBP2NL,
EVL, LINC02897, LRRFIP1, ADAMTS7, CKAP5, PREB, KCNH3, TEPSIN, TATDN2, SCO2, SENP5, TRMU, GRK5, CBX5, GNS, ATG16L2, EMC10, MAGED1, CHD2, UBE2L3, MZT1, VWA1, DRG1, PLGRKT, GTPBP8,
MCRS1, ZC3HC1, YDJC, ZBTB2, CDYL2, SCMH1, BAK1, SDHAF2, LONP1, STMN1, CYB561D1, DIXDC1, CXorf65, B3GNT7, DHX34, ACVR1, WDR45B, FASTKD5, SPSB4, SMARCA5, SCARNA5, ESF1, MT3, FLT3LG, PKIA,
ZNF557, QRFP, PCBD2, TMBIM4, C11orf24, CZIB, POLG2, ZNF524, TGFB1, FLOT1, UQCRC2, ARRDC3, TSPYL5, PRPF18, MON1A, FHL1, LIPT2, ACAT1, C8orf76, ZNF428, WNK1, POLR3B, SLC20A1, LLPH, PIGH
